Organism: Mus musculus
Source: Enrichr library HDSigDB Mouse 2021
Set type: gene signatures collected for Huntington's disease research
Resource: https://www.hdinhd.org/

Genes (390):
Abcb10, Abcc5, Abcf2, Abhd18, Acox1, Acox2, Acsm5, Acss2, Actc1, Actn1, Adamts1, Adk, Adprhl1, Adrb2, Agap1, Agt, Ahdc1, Ahr, Ahsp, Aldh1a7, Alkbh3, Alkbh7, Alpi, Amacr, Amt,
Angptl2, Ankfy1, Ankhd1, Ano5, Anxa7, Aph1a, Apool, Arf3, Arhgap24, Armcx1, Arpc3, Arpp21, Arsa, Asb15, Atf4, Atg3, Atp2a2, Atp2b2, AW551984, Axin2, B4galt7, Baz1a, Bcl6, Bex6, Bhmt2,
Brd4, Btbd1, Btbd2, Cacna2d3, Cadm2, Calcoco2, Camk2b, Capn7, Casp4, Casz1, Cbr1, Cbx1, Cbx4, Ccdc32, Ccdc43, Ccdc8, Ccdc9b, Ccn1, Cd34, Cd38, Cd82, Cdc42bpb, Cdkn1a, Cdnf, Cep85,
Cfap46, Cfhr4, Cflar, Chfr, Clcc1, Clec11a, Clec14a, Clip1, Clk1, Clk4, Clock, Cmas, Cnga1, Cnst, Cped1, Cracdl, Crip2, Csf2ra, Csk, Cstb, Ctsz, Cul3, Dazap1, Ddb1, Dennd4c,
Dhrs7c, Dis3l, Dll1, Dnaaf5, Dnajb12, Dpy19l1, Dstn, Dtnbp1, Dyrk1a, Eef1a1, Eef1b2, Eef2k, Efcab7, Eif2ak4, Eif2b3, Eif2s2, Ergic1, Ets2, Evi5, Exosc10, Fam133b, Fam220a, Fam98c, Farsb, Fbln1,
Fbxo32, Fbxw4, Fhod1, Filip1l, Fkbp2, Flii, Flrt3, Foxc1, Frmd3, Frmd8, Fscn1, Fst, Fubp3, Fxyd1, G3bp2, Galnt11, Galnt3, Gas2, Gas2l2, Gclm, Ggt7, Gimap3, Gimap7, Ginm1, Glud1,
Gpr137, Grb2, Grn, Gsn, Gtf2i, Hacd3, Hacd4, Hacl1, Haus2, Hcfc1r1, Hhatl, Hirip3, Hmgb2, Hnrnpdl, Hnrnpm, Hnrnpr, Hsd17b7, Hsf1, Hspa2, Hspa5, Hsph1, Ica1, Id1, Id2, Id3,
Idh3b, Ifitm1, Ifitm2, Igbp1, Igf2, Igfbp4, Igfn1, Ilkap, Impa2, Ints1, Ints10, Jag2, Jam3, Josd2, Jph2, Jsrp1, Kank2, Kat2a, Kbtbd12, Kcnt1, Kctd12, Klhl28, Krt10, Lactb2, Ldoc1,
Lgmn, Lgr5, Lmo1, Lrp4, Lrpap1, Lrrc20, Lsmem1, Lypla1, Lyplal1, Magoh, Man2a2, Mapk12, Marchf3, Mcm8, Med16, Mfsd11, Mia2, Mpdz, Mpv17, Mrpl32, Mrpl37, Msi2, Mtcp1, Mtmr14, Mybph,
Mydgf, Naa38, Ncoa3, Ndfip1, Ndn, Ndufv3, Nfe2, Nmrk1, Nmt2, Nol12, Nr2c2, Nrde2, Nsun4, Nt5c2, Nudt16l1, Nup93, Nupr1, Oaz2, Olig1, Osbpl2, Pafah1b1, Paip2, Pan2, Parvb, Pcbd1,
Pde7a, Pdpr, Pfkp, Phf10, Phlda3, Phldb1, Phpt1, Phyhd1, Pilrb2, Pkm, Plpp3, Pnck, Pnmt, Pnpla7, Pogz, Pole, Pomt1, Pop5, Ppargc1b, Ppig, Ppil6, Ppm1b, Ppp1r14c, Ppp1r18, Ppp2r2b,
Ppp2r2d, Ppp4r3b, Prepl, Prkar1a, Prmt6, Psmd10, Ptp4a2, Ptpn1, Ptpn11, Ptpn14, Pygb, Rab12, Rad54l2, Ranbp2, Rbfox2, Rbm14, Rbm33, Rbm5, Rfng, Rgs16, Rgs2, Rnpep, Rock1, Rpp14, Rps6ka3,
Rtl6, Runx1t1, Ryr1, Scarb1, Schip1, Scin, Sco1, Scp2, Scrib, Sdf2l1, Sdhaf4, Sec24b, Secisbp2, Sgf29, Sh3bgrl3, Siae, Simc1, Sipa1l2, Slc11a2, Slc14a1, Slc18b1, Slc25a20, Slc2a8, Slc37a4, Slc38a3,
Slc5a8, Slc8a3, Smad9, Smarcd3, Snx1, Snx20, Sorbs1, Sorbs2, Sox17, Spg7, Spry2, Spsb1, Srebf1, Srp19, Srpk2, Stard10, Stat2, Stom, Stx16, Sugp2, Sugt1, Szt2, Tcea2, Tecpr1, Tgfbrap1,
Tjap1, Tmem42, Tmem9, Tmie, Tnfrsf12a, Tnfrsf19, Tnik, Tpcn2, Trdn, Tsen2, Tsg101, Tssc4, Ttc27, Ubap2, Ubap2l, Ube2h, Ubiad1, Uchl3, Uck2, Unk, Upp1, Uqcr11, Uros, Usp16, Usp49,
Usp53, Vps37b, Vsig10, Vwa8, Wsb1, Yaf2, Yrdc, Ywhab, Zdhhc16, Zfp91, Zfyve26, Zmym1, Zrsr2-ps1, Zscan18, Zswim8

Set: Myotonic Dystrophy 2 Markers In Human Vastus Lateralis GSE45331
Study: GSE45331
